Cefazolin
Homo sapiens, Enrichr library LINCS L1000 Chem Pert Consensus Sigs

Set type: genes differentially expressed after treatment with a drug or compound
Resource: https://maayanlab.cloud/sigcom-lincs/#/Download

Up-regulated or higher (247):
A2M, ABCG1, ABL1, ACSM3, ADCY1, ADGRA3, ADORA3, ANKRD11, ANO1, AOC1, ARHGDIB, ARHGEF40, ARID5B, ARMCX2, ARMCX3, ARMCX6, ASRGL1, ATP2A2, ATP5IF1, ATP8A1, ATXN1, AUTS2, BGN, BHLHE41, BNC2,
C2CD5, CA12, CACNA2D2, CAMK2N1, CAPN6, CAST, CBLB, CCL4, CCND2, CCR1, CDC25B, CDC42EP3, CFI, CHEK2, CHL1, CLCA1, CLDN3, CLEC2B, COL1A1, COL1A2, COL3A1, COL4A5, COL6A1, COL6A3, COL9A2,
COPS7A, CORO1A, CPQ, CRABP2, CRYBG3, CSRP1, CTSO, CUEDC1, CX3CR1, CXCL14, DAAM1, DAB2, DACH1, DCLK1, DDX3Y, DEGS1, DGLUCY, DLK1, DMD, DNAJB1, DNAJC12, DOK5, DUSP2, DUSP7, ECPAS,
EFNB2, EGLN3, EIF1AY, ELP1, EMC2, EPHB2, ESR1, FBN2, FBXL7, FCGBP, FEM1C, FMO1, FOLR1, FST, FUT8, FYCO1, GALNT11, GALNT6, GATM, GJA1, GNAS, GOLGA8A, GOLGA8H, HEPH, HEY1,
HLA-DQA1, HMG20B, HSPA6, HSPA8, IFI16, IFI27, IFI44, IFI44L, IFRD2, IL17RB, IPO13, ISOC1, ITPKB, JCHAIN, KCTD12, KDM5D, KLHL21, LAPTM5, LEFTY1, LGR5, LIMCH1, LPAR1, LPCAT1, LRIG1, LRRC17,
LTBP1, MAF, MAGI2, MAN2A1, MATN2, MBP, MCTP2, MECOM, MFAP2, MGLL, MLLT3, MMP10, MMP13, MTRR, MYLIP, NCALD, NDP, NEFM, NEK3, NID2, NRCAM, NTRK2, NUP85, NVL, PCP4,
PCSK1, PDE8A, PDGFD, PDGFRA, PDLIM4, PDZRN3, PEG3, PER3, PLAGL1, PLEK, PLP2, PLXNC1, PNN, POGLUT2, PRUNE2, PSMD10, PSMD2, PTGS2, PTN, PTPRD, PTPRN2, PUF60, RAB27A, RAB40B, RALGAPA1,
REEP1, RELN, REPS2, RGS3, RNASE1, RNASE6, RPS4Y1, SAMSN1, SCG5, SCGB1D2, SCGB2A1, SCGB2A2, SCUBE2, SDC2, SEL1L3, SELENOP, SEMA5A, SEMA6A, SERPINH1, SETBP1, SGCE, SLC12A2, SLC2A5, SMAD1, SMARCA1,
SMTN, SMYD3, SNAI2, SNX11, SNX7, SOBP, SORL1, SOSTDC1, SPARC, SPDEF, SPIN1, SPINK5, SPON1, SPTLC2, SRGN, SRPX, STAB1, SYNDIG1, SYNGR2, TARDBP, TBC1D12, TCTA, TFF1, TFF3, TGFBI,
TIMM9, TJP2, TMEM176A, TMEM176B, TMT1A, TNC, TOX3, TPBG, TRPS1, TTC39A, TULP3, TYROBP, UBTF, UCP2, UGT2B17, UVRAG, VSNL1, VTCN1, ZBTB20, ZBTB38, ZC2HC1A, ZIC1

Down-regulated or lower (246):
ABCC2, ABHD4, ABI1, ACP1, ACP5, ACSL1, ACTR2, ADA, ADAM10, ADGRG2, ADH1B, ADIPOQ, ADIRF, ADM, AEBP1, AKAP12, AKR1B1, AKR1B10, AKR1C1, AKR1C2, AKR1C3, ALDH1A1, ALDH3A1, ALDH3A2, ANXA1,
ANXA10, ANXA3, AOX1, ARG1, ARPP19, ARPP21, ATP6V0C, AZGP1, BANK1, BEX1, BIRC3, BUD23, CASP8, CAV1, CAV2, CCL19, CCN1, CCNG2, CD1E, CD52, CD72, CDC20, CDH1, CDKN1A, CEACAM6,
CEACAM8, CES1, CHEK1, CHIT1, CHPT1, CHRDL1, CITED2, CNPY3, COCH, COL11A1, CRISP3, CST3, CSTA, CXCL13, CXCL2, CXCL5, CXCL9, CYB5A, CYP26B1, CYP27A1, CYP4F11, CYP51A1, DDIT4, DDX3X, DKK1,
DNAJA3, DNTT, DSTN, DUSP1, EEF1A2, EFEMP1, ELANE, ELOVL5, EPHA2, EREG, ETS2, EZR, F5, FABP4, FABP5, FADS1, FGG, FHL1, FOSB, G0S2, G3BP1, G6PD, GABARAPL1, GCNT3, GLYR1,
GM2A, GMCL1, GNG11, GSTP1, GULP1, GYPC, HACD1, HACD2, HBD, HDGFL3, HMGA1, HP, HPGD, HPSE, HSD11B1, HSD17B6, HTATIP2, ID1, IGSF6, IL18, IL7R, IRS2, JUND, JUP, KLF2,
KRT13, KRT19, LBH, LEF1, LMO4, LSM5, MAGEA4, MAGEA6, MAVS, MCOLN1, ME1, MFGE8, MMP9, MOCOS, MPO, MPP1, MS4A3, MSMB, MT1X, MTCL1, MUC5AC, MYL12B, NAMPT, NCK1, NLRP2,
NMT2, NQO1, NR0B1, NR4A1, NTS, OGFRL1, OLFM4, OSER1, P2RX5, PCMTD2, PCNA, PDGFC, PDIA3, PDK4, PERP, PGD, PHLDA1, PHLDA2, PLA2G7, PLAC8, PLIN1, PLK2, PMEPA1, PPP1R15A, PRDX1,
PRKCZ, PROCR, PSAP, PSCA, PTP4A1, PTPRM, PUM2, RAD23B, RASGRP1, RBP4, RGS2, RIOK3, RNF11, RPS26, S100A10, S100A12, S100A8, S100A9, S100P, SDC4, SERP1, SERPINB1, SERPING1, SGK1, SIK1,
SLC16A1, SLC27A2, SLC35F2, SLC38A2, SLC7A11, SLC7A5, SMPDL3A, SOD2, SORD, SOX11, SPINK1, SPINT2, SPSB3, SRC, STK26, SULT1C2, TAF15, TAGLN, TBC1D31, TCAF1, TGIF1, TGM2, TGOLN2, TIMP2, TIMP3,
TM4SF1, TM4SF20, TM4SF4, TMEM158, TMEM230, TMPRSS11E, TOB1, TPD52L1, TPM4, TRAM1, TSPAN13, TSPAN4, TSPAN8, TXNL4B, UBE2D1, UGT2B28, VNN1, VPREB1, VPREB3, WASF1, WASHC4
